# BUB1B knockdown 96h A375

Organism: Homo sapiens
Source: Enrichr library L1000 Kinase and GPCR Perturbations
Set type: genes differentially expressed after knockdown, knockout, mutation or overexpression of the named gene
Resource: https://clue.io/

Up-regulated or higher (300):
HNF1A, ZKSCAN8, ZBTB48, AP3B1, TEX41, OSBP, LOC257152, BLCAP, RPS19, RCVRN, URGCP, FZD9, FASTKD4, AVPR1B, TTC21B, DLGAP2, LOC100130741, EXTL1, H4C13, AMH, RAP1GAP, MTNR1A, ATP2B3, MYF5, FOXB1,
HCN4, RBMY2FP, VPS53, NR2E3, NGDN, PRDM8, KRT19P2, HYDIN, AMBRA1, NAG18, MMP17, FXR2, ASCL2, DRC3, PLCB3, ZMIZ2, RHOV, IFT38, H3C11, PIK3CG, RPS23, DNAAF8, GABRR1, FGF23, SAMM50,
MIP, AGAP2, SLCO5A1, CDX4, TTLL3, GPR135, TRIM48, BAIAP2L2, CTAGE11P, CLTC, IL17A, SLIT1, HRH4, FOXD3, MAL, TCL6, H4C4, ZNF695, H2AC16, BLZF1, MTMR7, PRDM16, SCNN1G, TOX4, BMP15,
ABL2, FAM13C, MTMR8, CBLB, SIGLEC7, SMG6, PSORS1C1, TRPC5, SLC2A4, ATPAF2, NUDT9, ZNF674, ZNF771, TEKT2, DECR1, RXFP3, GPR173, IMPG1, KLK14, EGR1, CCDC30, ASMTL-AS1, ZNF224, PLCH2, PLA2G2E,
SLC1A4, MGC4859, TSGA10, IL4, MDH2, SDHD, PLA2G2F, NEU2, RFX1, GPC1, ZNF391, KPNA5, PCDHA6, BTK, SMG7-AS1, TNXB, PAX3, CASP10, MUSK, ALAS1, C2CD2, ZNF484, SP3P, CCAR2, TEX12,
TMEM156, COL11A2, LRPAP1, TNFRSF4, LRP2BP, LARGE1, ALX3, PSPN, IL1B, TPT1, MAU2, RXRB, CCDC40, LOC51145, RPL7, HLA-DRB4, GTPBP10, RNF6, P4HTM, RNF40, CHIA, GPR37L1, SPATA31F2P, ZBTB33, ZNF682,
CFAP43, RIBC2, TAOK2, KIF25-AS1, TAS2R16, ATXN3L, GPER1, CHRNA4, SMIM2, COX10, OR7E87P, ZFP2, ZNF614, HTATSF1, DOCK3, ZNF408, ADGB, DLGAP4, GPR68, AAGAB, H2BC3, RPA4, ASCL3, VPS41, FKBP15,
GPR18, TAPT1, SLC25A42, SPATA6L, KRTAP9-9, KCNH1, MAPK8IP3, ADGRV1, KDM5A, DIAPH2-AS1, GOLGA8G, H2BC14, SPIN2A, RAPSN, FAM204A, DLGAP1, VENTXP1, GATA2, MYO7B, COL11A1, ZNF225, SOCS1, EAPP, HES2, PRMT8,
CCNA1, H2AC15, HERC6, KCNE1, GPLD1, KRT33B, DOC2A, STK4, GABRG3, DNAI2, ALOXE3, PCDHGA11, CTSL, RABEP2, PML, POLR2A, OR2F2, TAS2R7, MYCNOS, ZNF154, AP4E1, WNT1, DHX34, RPP38, AFF2,
NRP2, HPS1, MAGEB4, SPAG11A, DBF4B, KCNK13, RASA3, FLJ13224, KIAA0319, ABCC8, H1-5, TBC1D22B, TLR6, RRAGB, ATXN7L1, COL4A3, MSH4, FOXL1, STIMATE, APC2, BRSK2, CCNT2, SQSTM1, TOP3B, POLR1C,
BAIAP3, DRD3, CLXN, TRIB1, IGHV5-78, SGCD, ALOX15, LBX1, DGKE, SNRNP200, BTN2A3P, CRY2, H1-1, FLJ20712, MAGIX, EPHB3, GLS, P2RX2, MC3R, C2CD3, TLL2, SEC14L3, UBE2D1, H2BC15, N4BP2L1,
NPHS1, RDH5, NISCH, SNW1, BAIAP2, PPCS, TRMU, MYBPC3, RPL19, ZBTB1, FBXW10B, PCDHGA9, NPFFR1, WNT3, PTGS2, RGR, EWSR1, GNRHR, PANK4, TGFB3, RGS11, DGKQ, H4C7, OLAH, H3C8

Down-regulated or lower (300):
ACACA, ACSBG2, ACTL7B, ADAM18, ADAM20, ADAM22, ADAM3A, ADAMTS7, ADCY10, ADORA1, AGFG1, AGFG2, AKAP4, AKIRIN2-AS1, ALK, ANGEL2, ANKS1B, ANO2, APAF1, APOE, AQR, ARR3, ASIC4, ATF7, ATG10,
ATP6V0A2, AURKB, BIRC5, BLVRA, BPNT1, BRD7P3, BUB1, BUB1B, C2orf68, C6orf15, CABP5, CACNA1I, CAMK2G, CAPN11, CATSPERG, CCDC177, CCIN, CCNA2, CCZ1, CDC20, CDK2, CEACAM3, CELSR3, CENPO, CFL1,
CLCN1, CPLX2, CRADD, CRYBA4, CSE1L, CWF19L1, CYLC2, CYP2C19, CYP3A43, DAB1, DCAF1, DCAF15, DCAF4, DCC, DDX4, DEDD, DFFB, DGCR5, DKFZP434C153, DOC2B, DUS2, DUSP9, DYRK1A, EEF1A1, ELOVL6,
ELP1, ERCC8, EXOC6B, EXOSC7, FAM153A, FAM182B, FAM66D, FANCA, FBXO24, FGF6, FLJ11292, FN3K, FOXE3, FOXP3, FSCN3, GCGR, GFOD3P, GGTLC2, GJA8, GK2, GLE1, GLUD2, GMEB2, GNAS, GRIN2C,
GSTCD, GTF2A2, HAUS5, HEATR1, HELZ, HEYL, HFE, HLCS, HPF1, HS3ST3B1, HSD17B11, HTR5A, IFNA17, IFNA21, IFNA4, IFNA7, IGHG1, ILK, IRS4, ITSN1, IZUMO4, JMJD6, KCNAB3, KCNC2, KCNC4,
KCNJ5, KDM4D, KIAA0586, KIR2DL1, KIR2DL2, KIR2DL4, KIR2DS3, KNTC1, KRT35, KRT37, KRT76, KYAT1, LDHAL6B, LDHB, LILRA1, LINC00474, LOC100129250, LOC100507284, LOC441601, LOC729799, LRRC40, LSS, LUZP2, LY6G6E, MAPK8,
MBD2, MCM3AP-AS1, MED31, MMP16, MRE11, MTFR1, MTNR1B, MTOR, MYO10, NENF, NEURL1, NHLH2, NIN, NKX6-1, NOL12, NOL9, NPY2R, NR2F6, NR6A1, NRIP2, NUDT7, NUP188, NUP205, NUP88, ONECUT1,
OR5I1, OR7A17, OR7E19P, OTOF, OTUD4, PANK3, PDCD2, PDHA2, PGRMC1, PHAF1, PHF7, PHKG2, PHLPP2, PI4KB, PIK3R4, PKDREJ, PKNOX1, PLK1, PMF1, PMS2P4, POFUT1, POLR3B, PON1, POU6F1, PPARD,
PPM1G, PPP1CC, PPP6R3, PRKACG, PRKAG2, PRKAR2A, PROP1, PRORP, PRPS1L1, PRUNE1, PTCH2, PTPRJ, PVT1, QPCTL, QTGAL, R3HDM1, RAB28, RABL3, RASSF8, RGSL1, RHO, RHOT1, RMND5B, ROBO4, ROM1,
RPL21, RPL27, RPL32, RPL41, RPL9, RPS10, RPS14, RPS15A, RPS2, RPS27, RPS4X, S1PR2, SARDH, SCCPDH, SDHB, SEC22A, SENP3, SETDB1, SEZ6L, SHCBP1L, SLC13A4, SLC19A1, SLC66A3, SLC6A5, SLC6A7,
SLC9D1, SMAD9, SNTB2, SPATA1, SPATA31C2, SPDEF, SPTLC3, STMN3, STXBP5L, SUGP2, SUMO3, SYCP1, TAF4, TAF7L, TAFAZZIN, TBP, TBPL1, TCP10L, TCP11, THAP11, TIMELESS, TIMM9, TMCO1, TMCO6, TRAIP,
TRGV5, TRMT9B, TROAP, TRPV5, TSPAN4, TTPA, TUB, TULP2, U2AF2, UCP3, UMPS, USP2, USP46, VPS54, WDR62, WRAP73, YIF1B, ZBTB14, ZCWPW1, ZFC3H1, ZFR2, ZHX3, ZNF221, ZNF324B, ZNF493
